# PJA2

Organism: Homo sapiens
Source: CM4AI KOLF21J CRISPRi Gene Perturbation Atlas, Harmonizome

Up-regulated genes (232):
ACVRL1, ADGRA1, ADPRH, AIRE, ALDH3A1, ALOXE3, ANAPC15, ANKRD13B, ANKRD33, ANXA13, APOBEC3H, APOBEC4, APOL6, AQP6, AQP8, ARL13A, ART4, ASB5, ASB9, ATOH8, ATP6V0D2, BDKRB1, BMP8B, BNC1, BPIFB1,
BPIFC, BTRC, C13orf46, C21orf140, C7, C9orf57, CASP8, CCDC85B, CDH12, CDH13, CDKN2A, CEACAM20, CEACAM21, CELA2A, CEP44, CFHR3, CHID1, CITED4, CLDN16, CLDN2, CLDN6, COG8, COL19A1, COLEC10, CORO2A,
CRLF2, CSE1L, CTRL, CTSF, CXorf49C, CXorf58, CYB561, DCN, DLK1, DNAJC5G, DYTN, EGFL6, ELOA2, ELSPBP1, ENSA, EPB41L5, ERMN, ETV3L, FAM228A, FBLN7, FBXO15, FNDC1, FOXD1, FRMPD1, G6PC1,
GABRA6, GATA2, GATA6, GBX2, GFRA4, GJD4, GLI2, GLYATL3, GP1BB, GPER1, GPR137C, H3C13, H4C12, HAUS6, HBA2, HMGN2, HMX3, HPGD, HPX, HSD11B1, HSF4, HUS1B, IER2, IFIT2, IL37,
INSYN1, IRAG2, ISL2, KAZN, KCND3, KCTD18, KHDC3L, KL, KLK12, KLK15, LCN12, LEO1, LRRC31, LRRC32, LY6L, MAD1L1, MAML1, MEIS1, MIOX, MOG, MORN5, MPPED1, MS4A13, MS4A15, MUC17,
MYOC, NACA2, NCBP2L, NLRP3, NLRP6, NOX1, NPIPA8, NUDT8, OAS2, OAZ3, OR2B6, OR2D3, OR5P3, OR6F1, OR8D4, OR8H1, ORM2, OXT, PAGE2B, PAN3, PAPOLB, PAX8, PCDH8, PDYN, PENK,
PHAX, PKD1L1, PLCH2, PLEKHG7, PLET1, POTEI, POU3F2, PRCP, PRG4, PRICKLE4, PRR20G, PTGER1, PTH2, PTPN7, RAB36, RAMACL, RARRES1, RASD2, RAX, RBM4, RBPJL, RGS22, RLBP1, RNASE9, RND1,
RNF224, ROPN1, RP1, RPA4, RYK, S100A4, S100G, SAMD11, SERPINA12, SIGLEC11, SIGLEC7, SIX2, SLC16A9, SLC17A3, SLC22A25, SLC46A3, SLC6A13, SLCO5A1, SLX4, SMIM35, SMIM43, SMIM5, SPATA9, SPEGNB, SPINK9,
SPMIP3, ST8SIA4, STX11, SVBP, SYAP1, TAS2R13, TAS2R5, TBC1D3B, TEX101, TEX12, TGM5, THRSP, TLR7, TLX2, TM4SF20, TMEM167B, TMEM40, TMEM41A, TPPP, TRHR, TRIM42, TRIM60, TRIM74, TRPM1, TTLL13,
U2AF1L4, UCP2, VPS4A, XTBD1, ZNF334, ZNF625, ZNF705A
